# harmine-7209

Organism: Homo sapiens
Source: Harmonizome dataset CMAP Signatures of Differentially Expressed Genes for Small Molecules
Set type: small molecule perturbation
Association: gene-small molecule associations by differential expression of gene following small molecule perturbation
Measurement: gene expression by microarray

Increased expression (99):
ACTA2, AK2, ANKRD10, AOC2, APBB2, APOD, APOLD1, ATF3, BAZ1B, BNIP1, BTBD7, BTF3P11, BTG2, CACNA1A, CD79B, CD8B, CDKL3, CDKN1A, CEACAM6, CES1, CES2, CLCN7, CREM, DNAJC4, DST,
ERN2, EXO5, FAS, FOLR1, FOSL1, GADD45A, GPR68, GPR87, GREB1, H3C10, H3C2, HBS1L, HLA-DMA, HNF1B, IDI2-AS1, JHY, KIAA0319L, LIF, LILRB1, LOC157562, MAFF, MDM2, MED6, MGAT3, MICOS10P1,
MUL1, MYCN, N4BP2L1, N4BP2L2, NEK9, NGDN, NHLH2, NLE1, NOL12, NPR3, OVGP1, PAPOLA, PHLDB1, PIDD1, PILRA, PMAIP1, POU1F1, PPP4R3A, PSG9, PVT1, RAB3IL1, RERE, RPL31, RSL1D1, RUNX1,
SAMSN1, SESN1, SMC4, SMIM7, SOX9, SPRR2B, TAT, TBC1D8, TMT1A, TNFRSF10B, TRIM66, TSC2, UBE2L3, UBOX5, UTP25, UTRN, ZBTB1, ZMAT3, ZNF324, ZNF606, ZNF79, ZNF862, ZNF93, ZRSR2P1

Decreased expression (100):
- ABHD3 (abhydrolase domain containing 3, phospholipase)
- ACVR1 (activin A receptor type 1)
- APPL1 (adaptor protein, phosphotyrosine interacting with PH domain and leucine zipper 1)
- ARHGEF16 (Rho guanine nucleotide exchange factor 16)
- ARMCX5 (armadillo repeat containing X-linked 5)
- BAG2 (BAG cochaperone 2)
- BET1 (Bet1 golgi vesicular membrane trafficking protein)
- BRWD1 (bromodomain and WD repeat domain containing 1)
- CAMK2N1 (calcium/calmodulin dependent protein kinase II inhibitor 1)
- CBR4 (carbonyl reductase 4)
- CCNE2 (cyclin E2)
- CDC37L1 (cell division cycle 37 like 1, HSP90 cochaperone)
- CDC42BPB (CDC42 binding protein kinase beta)
- CEBPA (CCAAT enhancer binding protein alpha)
- CHMP6 (charged multivesicular body protein 6)
- CHMP7 (charged multivesicular body protein 7)
- CILK1 (ciliogenesis associated kinase 1)
- CLPX (caseinolytic mitochondrial matrix peptidase chaperone subunit X)
- CTPS1 (CTP synthase 1)
- DEAF1 (DEAF1 transcription factor)
- DNMT3B (DNA methyltransferase 3 beta)
- EFHD2 (EF-hand domain family member D2)
- EFNA4 (ephrin A4)
- EXOC2 (exocyst complex component 2)
- FA2H (fatty acid 2-hydroxylase)
- FAN1 (FANCD2 and FANCI associated nuclease 1)
- FANCL (FA complementation group L)
- FERRY3 (FERRY endosomal RAB5 effector complex subunit 3)
- FOXD1 (forkhead box D1)
- FOXK2 (forkhead box K2)
- GLMN (glomulin)
- GPRC5C (G protein-coupled receptor class C group 5 member C)
- GTF2IRD1 (GTF2I repeat domain containing 1)
- H1-0 (H1.0 linker histone)
- HSPA2 (heat shock protein family A (Hsp70) member 2)
- IRX4 (iroquois homeobox 4)
- KIAA0513 (KIAA0513)
- KIF3A (kinesin family member 3A)
- KIN (Kin17 DNA and RNA binding protein)
- KLHL36 (kelch like family member 36)
- KMT5A (lysine methyltransferase 5A)
- LBR (lamin B receptor)
- LRP8 (LDL receptor related protein 8)
- MAGOHB (mago homolog B, exon junction complex subunit)
- MEPCE (methylphosphate capping enzyme)
- MINDY1 (MINDY lysine 48 deubiquitinase 1)
- MINDY3 (MINDY lysine 48 deubiquitinase 3)
- MKLN1 (muskelin 1)
- MNS1 (meiosis specific nuclear structural 1)
- MRPS31 (mitochondrial ribosomal protein S31)
- MSX1 (msh homeobox 1)
- MTMR6 (myotubularin related protein 6)
- NAA38 (N-alpha-acetyltransferase 38, NatC auxiliary subunit)
- NOC3L (NOC3 like DNA replication regulator)
- NOL8 (nucleolar protein 8)
- OFD1 (OFD1 centriole and centriolar satellite protein)
- PAQR3 (progestin and adipoQ receptor family member 3)
- PLEKHO1 (pleckstrin homology domain containing O1)
- POLD3 (DNA polymerase delta 3, accessory subunit)
- POLE2 (DNA polymerase epsilon 2, accessory subunit)
- PPP1R13B (protein phosphatase 1 regulatory subunit 13B)
- PUM3 (pumilio RNA binding family member 3)
- PUS7L (pseudouridine synthase 7 like)
- QTRT2 (queuine tRNA-ribosyltransferase accessory subunit 2)
- RAI14 (retinoic acid induced 14)
- RAPGEFL1 (Rap guanine nucleotide exchange factor like 1)
- RIBC2 (RIB43A domain with coiled-coils 2)
- RIPK1 (receptor interacting serine/threonine kinase 1)
- RIT1 (Ras like without CAAX 1)
- SCAF8 (SR-related CTD associated factor 8)
- SFT2D2 (SFT2 domain containing 2)
- SLC25A12 (solute carrier family 25 member 12)
- SLC25A22 (solute carrier family 25 member 22)
- SLC35A5 (solute carrier family 35 member A5)
- SLC38A10 (solute carrier family 38 member 10)
- SMCO4 (single-pass membrane protein with coiled-coil domains 4)
- SMNDC1 (survival motor neuron domain containing 1)
- SNUPN (snurportin 1)
- SNX10 (sorting nexin 10)
- SPAST (spastin)
- SPATA2L (spermatogenesis associated 2 like)
- SPC25 (SPC25 component of NDC80 kinetochore complex)
- STX18 (syntaxin 18)
- TBC1D31 (TBC1 domain family member 31)
- TFB1M (transcription factor B1, mitochondrial)
- TIMM10B (translocase of inner mitochondrial membrane 10B)
- TIPIN (TIMELESS interacting protein)
- TMEM131L (transmembrane 131 like)
- TMEM268 (transmembrane protein 268)
- TRIM45 (tripartite motif containing 45)
- TRMT61B (tRNA methyltransferase 61B)
- UAP1L1 (UDP-N-acetylglucosamine pyrophosphorylase 1 like 1)
- VPS54 (VPS54 subunit of GARP complex)
- WDR44 (WD repeat domain 44)
- WDR70 (WD repeat domain 70)
- XPA (XPA, DNA damage recognition and repair factor)
- ZCCHC2 (zinc finger CCHC-type containing 2)
- ZMYM3 (zinc finger MYM-type containing 3)
- ZNF33B (zinc finger protein 33B)
- ZNF692 (zinc finger protein 692)
